Organism: Homo sapiens
Source: CytoSig, expression response to cytokine treatment

Most responsive genes, best first:
- Up: ID3, SMAD9, KCTD12, IVNS1ABP, LIN7B, ANGPTL2, CRLF1, TNC, TPST1, CBFB, CKB, TLN2, SIAH1, GOLIM4, PLXNA2, SOX4, ARL4A, PALLD, F2R, RXRA, GPD1L, IL13RA1, PLPP1, BMPR1A, GADD45B, GSE1, CRIP1, FZD7, HMGN3, ACTA2, SASH1, SMARCD3, TOX, MFGE8, PTGER4, MPC2, IL1R1, MRAS, HIP1, MLLT11, CBLB, CRISPLD2, KPNA3, SMTN, HABP4, TCF7L2, CCNA2, SLC44A1, ABCC1, HCFC1R1, PFKFB3, CRIP2, TPM1, PDE8A, RPGRIP1L, BCOR, PHKG1, GPX7, PYROXD1, SLC29A3, MAP3K5, CGGBP1, ANKH, ZNF711, MAPK9, EFEMP2, MBOAT2, RAD1, BMPR2, QPRT, RAPGEF2, ARHGAP5, FBXL2, UAP1, FERMT2, FAM171A1, HACD2, MBNL2, SAV1, IDH2, SSBP3, MPZL1, THNSL1, FBLN5, PAPSS2, CHST12, BACE1, ARHGEF17, EIF2B2, PPP1CB, GALNT11, CKAP4, SSBP2, GYS1, ATP1B1, KIAA0355, BRIX1, BTBD7, ACYP1, CDKN2B, USP11, TSPAN13, ARMC7, RAI14, MCM4, C11orf24, RCAN3, AK1, RPS6KC1, EXOSC9, PAK1, MYLIP, EPAS1, ARMCX3, MAP3K2, TMEM50A, TUBB2A, MAP1B, DSTN, RALY, CDKN1A, ARMCX2, HMG20B, S100A13, FEZ2, FNBP1L, DENND5B, MYO9A, SLC25A15, STX2, BIRC2, CNPY4, ZWILCH, RBMS1, CTSD, BAG5, NUCB1, KANK2, ANKRD6, ZMYND11
- Down: PPL, B3GALT2, EGR2, CEMIP, EFNB2, PIM1, PHLDA1, MICAL2, LANCL2, IRF1, TSPAN5, IMPA2, FRMD4A, IER3, PARP12, ARL4C, ATP2B1, UGCG, SPCS3, C21orf91, ATP8B1, HHAT, ETS1, SDC4, MAP3K7CL, CEBPD, VEGFA, ZEB1, PKIA, RGS2, MFSD6, PANX1, KHDRBS3, MANSC1, OGFRL1, FJX1, ANKRD28, HEG1, MOCOS, OGT, AHNAK2, RASSF2, SLC19A2, S100A10, SLC9A7, DUSP5, TPST2, CMAHP, ADO, DYRK2, NABP1, TIAM1, SMYD3, GBP2, ZFP36L2, RAB27A, ATP10D, MT1X, GPSM2, MT2A, CITED2, NRBF2, BID, NOP16, ISOC1, PRMT3, DPF3, WEE1, RAB3B, AHNAK, ADA, SSR3, ATP6V0E2, DIAPH2, NCOA3, IRS2, GCLM, ALDH1B1, SLC9A1, EGLN1, MVP, PLP2, OXTR, SACS, ARHGAP26, CYFIP2, SLC38A1, LRBA, MN1, LRRC2, TRAM2, PML, CLCN5, PSEN2, ITGA3, NSMAF, UVRAG, ATP13A2, THEMIS2, UPP1, NFYB, EZH2, RNF19B, RMND1, CLIP4, GLUL, TUFT1, CHEK2, SLC2A1, DPP4, ZSCAN16, RPS6KA3, IL1RAP, RAB8B, UBIAD1, PLEC, SCG5, SLC4A7, NAMPT, PIK3CB, MIPEP, ICE1, IER5, EGR3, DHCR24, GYG1, BTN3A1, PHKA1, KLHL24, NIP7, ABCA1, HSPA5, MCFD2, ATP6V1B2, WBP1L, GAS6, ITGA2, FAM216A, AKIP1, PGGT1B, SQSTM1, MAFF, ADD3, AIMP2, PPP2R3A, MT1F, CASP7, RAD23B, USP10, OTUD4, EIF3J, GOT1, ZNF668, PTPN12, FIG4, PARP6, TFB1M, ATP6V1C1, NFIB, SERPINE2, SAMHD1, SYT11, SHTN1, HSPA9, ATF1, SEH1L, TAP2, LSS, ABHD4, SOCS5, AGPAT3, NOP14, UNC13B, PSMB8, UBXN2B, ZDHHC17, NRIP3, ALDH9A1, NFKB1, ACSL1, SUPV3L1, ARG2, TMOD3, NETO2, CDK2AP2, RRAS2, ZNF37A, SERPINF1, DENND4A, SMCHD1, PROSER1, TEX2, STAM2, NOCT, HMGA1, SLC12A6, SEMA5A, EIF4EBP1, GLS, ENOSF1, SSX2IP, ECI2, RAB30, MRPS22, FYCO1, POLR1C, COA7, MOSPD1, VEZF1, PHF3, QPCT, TP53, METTL1, EIF6, AMMECR1, BCAR3, POLD4, KCTD3, NFAT5, VAMP5, RNF138, ENTPD7, ARMC9, GBE1, CTTN, SIGIRR, TNFAIP3, MTO1, STAT1, TTC13, CCNJ, NOLC1, GOT2, PPFIBP1, ZFP36L1, ZNF202, TGFBR2, PEX13, NAT1, RRS1, BCL7B, ARHGEF2, FNBP1, PLAT, TM7SF3, SLC16A4, ETFDH, HSPH1, MEGF9, NME7, ADORA2B, TMEM184C, DEK, GPX3, KPNA2, WTAP, SNX13, GOLPH3L, LRRC17, RORA, TOMM34, TTC30A, SLC39A14, CEBPZ, MYO1B, CD3EAP, WDR43, C11orf1, BRCC3, TWF2, SLC1A5, PUS1, ACAP2, ERAP2, ECHDC2, ABHD2, SWAP70, PPIF, GRWD1, ERO1A, DDIT3, FLOT2, MYH10, IL17RA, HIC1, BCL2L1, GGCT, DRAM1, CBLL1, STX4, TNFSF4, NDST2, TXNIP, FARSA, LONP1, MAT2A, FECH, CHD1L, SNAP29, XPA, NUFIP1, NPM3, BLVRB, VWA5A, GPR137B, AVEN, MYEF2, SMS, LIG4, SPRED2, GUF1, ESYT1, EXOSC2, DGKA, HECTD3, CCDC25, RFC1, TRIB3, GLRX, DCBLD2, IRF2, PRPF19, TGFBR1, WASF1, ARID5B, SPDL1, DAXX, SRSF8, ADAM10, LRRC8D, ZNF281, AGTPBP1, DEPTOR, TFAM, ELOVL6, DST, RCHY1, USP3, DPH2, LPXN, MRGBP, PLSCR1, IRF7, WDR45, DNAAF2, NOL11, ORAI3, PER2, DLEU1, EIF2B4, SLC50A1, MCAT, RBBP8, CTNS, SH3BGRL3, BYSL, CASP3, HLA-F, LIPT1, RNF139

Cytokine: BMP6